Docetaxel_CHP-212
Homo sapiens, Harmonizome dataset Tahoe Therapeutics Tahoe 100M Perturbation Atlas

Docetaxel perturbation in CHP-212 cell line (Tahoe Therapeutics)

Set type: drug perturbation
Association: gene-drug perturbation associations by differential expression of gene following drug perturbation
Measurement: gene expression by RNA-seq

Increased expression (100):
VCL, EXT1, ZSWIM6, RACK1, BPTF, VMP1, TLE4, HNRNPC, IGF2, TPM1, SLIT2, ANTXR1, EGR1, HOMER1, MCL1, TPM4, LPP, ENAH, THSD4, CRH, SIK2, PDE4D, TIMP3, HSP90AA1, STK38L,
GREM2, PDE10A, PDE3A, STAT1, PDLIM5, RIGI, PACS1, INTS6, CENPF, ASPM, FNDC3A, TIMP2, TOP2A, MYO1E, PHLDA1, FN1, B2M, PLAT, ST6GALNAC3, ZBTB20, ATRX, NPAS2, SP100, SLC38A2, AHR,
RPS12, FERMT2, SMC4, RPS3, LINGO2, R3HDM2, HMGA2, STAT3, HIVEP2, SETBP1, THBS1, PTPRD, APLP2, ZNF644, HNRNPA2B1, TUBB4B, ASPH, SERPINE1, LIMA1, MYCN, PALLD, EEF2, GLCCI1, SKIL, RPL26,
ITPRID2, PLEKHA5, FLNA, RASSF8, ACTN1, RNF213, GPBP1, CEP112, NR4A3, SH3PXD2A, MAN1A1, BICD1, SFPQ, SLITRK6, FHL2, ITGA2, ARHGEF12, N4BP2L2, GOLGB1, NFAT5, ADAMTS1, AKAP9, TUBB, HNRNPA1, EIF2AK2

Decreased expression (100):
- DDX1 (DEAD-box helicase 1)
- AKAP12 (A-kinase anchoring protein 12)
- COL3A1 (collagen type III alpha 1 chain)
- MEIS2 (Meis homeobox 2)
- CDH10 (cadherin 10)
- HSPA5 (heat shock protein family A (Hsp70) member 5)
- COL1A1 (collagen type I alpha 1 chain)
- TRIB2 (tribbles pseudokinase 2)
- PTMA (prothymosin alpha)
- LPIN1 (lipin 1)
- SOS1 (SOS Ras/Rac guanine nucleotide exchange factor 1)
- GULP1 (GULP PTB domain containing engulfment adaptor 1)
- HELZ (helicase with zinc finger)
- RBPJ (recombination signal binding protein for immunoglobulin kappa J region)
- NPEPPS (aminopeptidase puromycin sensitive)
- OGA (O-GlcNAcase)
- FAM13A (family with sequence similarity 13 member A)
- NCAM2 (neural cell adhesion molecule 2)
- WDR45B (WD repeat domain 45B)
- ZNF292 (zinc finger protein 292)
- HAND2 (heart and neural crest derivatives expressed 2)
- KDM3A (lysine demethylase 3A)
- GAPDH (glyceraldehyde-3-phosphate dehydrogenase)
- FNBP1 (formin binding protein 1)
- P4HA1 (prolyl 4-hydroxylase subunit alpha 1)
- RPL38 (ribosomal protein L38)
- GOLGA4 (golgin A4)
- NAMPT (nicotinamide phosphoribosyltransferase)
- AOPEP (aminopeptidase O (putative))
- NRP1 (neuropilin 1)
- KMT2C (lysine methyltransferase 2C)
- C1orf21 (chromosome 1 open reading frame 21)
- MAP1B (microtubule associated protein 1B)
- TAS2R14 (taste 2 receptor member 14)
- UBE2O (ubiquitin conjugating enzyme E2 O)
- RPL4 (ribosomal protein L4)
- USP3 (ubiquitin specific peptidase 3)
- AHNAK (AHNAK nucleoprotein)
- AKT3 (AKT serine/threonine kinase 3)
- LMNA (lamin A/C)
- CSDE1 (cold shock domain containing E1)
- MAP3K1 (mitogen-activated protein kinase kinase kinase 1)
- TRIO (trio Rho guanine nucleotide exchange factor)
- GARS1 (glycyl-tRNA synthetase 1)
- NALF1 (NALCN channel auxiliary factor 1)
- MDM2 (MDM2 proto-oncogene)
- TAF1D (TATA-box binding protein associated factor, RNA polymerase I subunit D)
- CANX (calnexin)
- KPNB1 (karyopherin subunit beta 1)
- SYT1 (synaptotagmin 1)
- LCORL (ligand dependent nuclear receptor corepressor like)
- HIF1A (hypoxia inducible factor 1 subunit alpha)
- FOXK2 (forkhead box K2)
- RHOBTB3 (Rho related BTB domain containing 3)
- GNG2 (G protein subunit gamma 2)
- UBR5 (ubiquitin protein ligase E3 component n-recognin 5)
- SSBP2 (single stranded DNA binding protein 2)
- VIM (vimentin)
- SEC63 (SEC63 protein translocation regulator)
- HIP1 (huntingtin interacting protein 1)
- RPLP1 (ribosomal protein lateral stalk subunit P1)
- SEPTIN2 (septin 2)
- NEK7 (NIMA related kinase 7)
- DNMBP (dynamin binding protein)
- LMAN1 (lectin, mannose binding 1)
- MATR3 (matrin 3)
- PELI1 (pellino E3 ubiquitin protein ligase 1)
- ARF1 (ARF GTPase 1)
- CD36 (CD36 molecule (CD36 blood group))
- CDC27 (cell division cycle 27)
- PRKRIP1 (PRKR interacting protein 1)
- GBE1 (1,4-alpha-glucan branching enzyme 1)
- MARCHF6 (membrane associated ring-CH-type finger 6)
- P4HB (prolyl 4-hydroxylase subunit beta)
- ANXA2 (annexin A2)
- SLC25A36 (solute carrier family 25 member 36)
- SCD (stearoyl-CoA desaturase)
- KDM5B (lysine demethylase 5B)
- PHF3 (PHD finger protein 3)
- SLC8A1 (solute carrier family 8 member A1)
- AUH (AU RNA binding methylglutaconyl-CoA hydratase)
- SQSTM1 (sequestosome 1)
- NREP (neuronal regeneration related protein)
- GPHN (gephyrin)
- EIF4A2 (eukaryotic translation initiation factor 4A2)
- RPS19 (ribosomal protein S19)
- UNC5C (unc-5 netrin receptor C)
- XPR1 (xenotropic and polytropic retrovirus receptor 1)
- TM9SF3 (transmembrane 9 superfamily member 3)
- RPS24 (ribosomal protein S24)
- S100A6 (S100 calcium binding protein A6)
- CEP95 (centrosomal protein 95)
- DDIT4 (DNA damage inducible transcript 4)
- KMT2E (lysine methyltransferase 2E (inactive))
- RTN4 (reticulon 4)
- BIRC6 (baculoviral IAP repeat containing 6)
- IGF2BP2 (insulin like growth factor 2 mRNA binding protein 2)
- DPH6 (diphthamine biosynthesis 6)
- RAD21 (RAD21 cohesin complex component)
- FBXL20 (F-box and leucine rich repeat protein 20)
